# GSK-4112

Organism: Homo sapiens
Source: Enrichr library LINCS L1000 Chem Pert Consensus Sigs
Set type: genes differentially expressed after treatment with a drug or compound
Resource: https://maayanlab.cloud/sigcom-lincs/#/Download

Up-regulated or higher (242):
ACSL4, ACTL6A, ADA, ADGRA3, AGPAT5, AHNAK2, AKR1B1, AKR1B10, AKR1C3, ANKRD49, ANXA4, ARG1, ASF1A, ATG5, ATP11B, ATP8A1, BMI1, CAMP, CASP2, CCL20, CCNB1, CCNB2, CCND2, CCP110, CD59,
CD82, CDCA4, CDKN3, CEACAM8, CEMIP, CHN2, CLEC2B, CMC2, CNN1, COL5A1, COMMD10, COMMD3, COMMD8, COMP, COPS4, COPS7A, COQ2, COX7A2, COX7A2L, COX7B, CPA3, CRABP2, CSNK1A1, CST6, CXCL1,
CYBRD1, DCK, DCT, DEFA4, DEFA5, DEFA6, DNA2, DNM1L, ECI2, EFCAB11, ELK1, EMP2, EREG, ESR1, ETS2, EVI2A, F2RL1, FAM171A1, FANCL, FGFR3, FGGY, FOXC1, FST, FUT8, FXYD3,
FZD6, GALNT1, GATA6, GCA, GEMIN6, GGH, GLO1, GLS, GPC4, GPX2, GPX4, GSTO1, GULP1, HBS1L, HLA-DOB, HLA-DQB1, HMG20B, HMGB1, HMGB3, HOXD1, HPRT1, HS3ST2, HSPA14, HSPA2, IDI1,
IFITM3, IFRD2, IL1R1, INPP4B, IRX5, ITGB3BP, JUP, KLK6, KLK7, KRT17, KRT5, KRT6A, KRT6B, KYAT3, LCN2, LIPT1, LTBP1, LYRM4, MAD2L1, MAMLD1, MDH1, MED21, MED28, MED7, MLPH,
MNAT1, MPHOSPH6, MREG, MRPL13, MRPL35, MRPL48, MRPL49, MSH2, MSRB2, MYB, MYO1D, NBL1, NDUFS4, NECTIN3, NMI, NMU, NPC2, NQO1, NSG1, NSL1, NTS, NUAK1, NUP37, NXN, OIP5,
OLFM4, ORC4, P4HA1, PCLO, PCP4, PDE8A, PEG10, PFN2, PHB2, PIP4K2A, PIR, PKIG, PLAC8, PLAT, PLEKHF2, POLE2, POU2AF1, PRKRA, PRPF4, PSMA5, PSMA6, PSMB3, PSMD14, PTPRD, QPCT,
RAD51AP1, RAD51C, RBX1, RCN2, RIF1, RNASE1, RPA3, RPIA, RPL29, RPP30, RPRD1A, RPS5, S100A2, S100A9, SCARB2, SCGB1A1, SCGB1D2, SCGB2A1, SDC1, SDS, SEMA3C, SFN, SIVA1, SKP2, SLC12A2,
SLC17A7, SLC75A1, SLPI, SNAI2, SNAP25, SPC25, SPON1, SPRR1B, SRD5A1, SRSF7, SST, ST6GALNAC2, ST6GALNAC5, STK26, STXBP6, SUCLG1, THAP12, THBS1, TIMM17B, TIMM8B, TIPRL, TMEM126B, TPSAB1, TPSB2, TRAF5,
TRAPPC2L, TRAPPC3, TRMT61B, TXNDC9, TYRP1, UGCG, UGT2B15, UGT2B17, UQCRFS1, UXT, VRK2, VSNL1, VTCN1, WASHC4, WNT5B, WSB1, ZIC1

Down-regulated or lower (249):
ABCG2, ABLIM1, ACAA1, ACADVL, ADA2, ADAMTS1, ADGRL4, AKAP1, AKAP12, AKAP9, ALDH1A1, ALOX5AP, ANXA5, AQP3, ARFGEF1, ARG2, ARHGAP29, ARHGAP6, ARID1A, ARMCX3, AZGP1, BCL2L1, BEX1, BHLHE41, BMP7,
BPGM, BRINP3, CA12, CAMK2N1, CCN2, CCR2, CDC20, CEACAM1, CEACAM5, CEBPB, CHAC1, CHI3L2, CHRDL1, CHST11, CLDN7, CLEC11A, CLU, COBL, COCH, COG7, COL9A3, CPM, CRYAB, CST1, CTSB,
CTSC, CX3CL1, CYFIP2, CYP27B1, DDX3Y, DENND1B, DEPP1, DIAPH1, DNAJC12, DUSP6, E2F2, ECM2, ECPAS, EEF1A2, EGR1, EGR2, EIF1AY, EPHX2, ESM1, EZR, FABP4, FAM107A, FAR2, FBP1, FCGR2A,
FCGRT, FGA, FGB, FIS1, FKBP11, FMO2, FN1, FOXJ3, G0S2, GIMAP4, GOLGA8H, GPX3, GSPT2, HACD2, HBD, HECA, HERPUD1, HILPDA, HOPX, HSD11B2, HSPA1A, HSPA6, HSPB8, ID4, IFI27,
IGFBP6, IL32, IRF8, ITGAM, JADE1, JAM3, JUND, KCNJ16, KDM5D, KLF6, KRT18, KRT8, LAMP3, LDB2, LEPROTL1, LHFPL6, LPL, LY6E, LY75, LYZ, MAF, MAGEA11, MAGEA12, MAGEA3, MAGEA6,
MAN1C1, MAOB, MCL1, MGLL, MICAL1, MID1IP1, MMD, MPPED2, MT1X, MXRA7, NCALD, NDRG1, NEDD9, NELL2, NETO2, NFATC3, NHERF1, NID1, NRP1, NTRK2, PAGE4, PALLD, PCMTD2, PCSK5, PDE8B,
PDGFC, PDZK1IP1, PGGHG, PHKA2, PHLDA1, PKIA, PLAAT3, PLCB1, PLPP3, PNMA2, PODXL, POLR3E, PPBP, PRDX2, PRKAR2B, PRKCA, PROM1, PSAP, PTGER4, PTGS2, PTN, PXDC1, RAB11FIP1, RAPGEF2, RARRES1,
RASSF2, RASSF4, RBM34, RBM38, RBM47, RBP4, RCAN1, RCBTB2, RELB, RGCC, RGS5, RNF11, RPS26, RPS4Y1, RRAD, RRP12, RRS1, S100A10, SCN3A, SDCBP, SEC14L1, SEC62, SERPINA1, SERPING1, SETBP1,
SFRP1, SFRP4, SLC16A4, SLC24A3, SLC2A3, SLC30A1, SLC39A14, SLC4A1, SLC4A4, SLC6A8, SLC7A7, SPINK2, SPOCK2, SPRED2, SRGN, STC1, STC2, STXBP2, SYNE2, TAL1, TAOK3, TAX1BP3, TBC1D1, TCTA, TFF1,
THBS4, TIMP3, TIMP4, TLN1, TM4SF1, TM9SF3, TMEM176B, TMT1A, TMX4, TNS1, TOMM20, TRIM8, TSPAN13, TUBB2B, VEGFA, VLDLR, VNN1, WEE1, WLS, XPO7, YTHDF1, ZFAND5, ZNF185, ZYX
